# CRCGN015_MCF10A.WT.HP_24H:C04

Organism: Homo sapiens
Source: Harmonizome dataset Carcinogenome Chemical Perturbation Carcinogenicity Signatures
Set type: small molecule perturbation
Association: gene-small molecule perturbation associations by differential expression of gene following small molecule perturbation
Measurement: gene expression by L1000 assay

tranilast 100.0 um perturbation at 24 h in MCF10A.WT.HP (Carcinogenome)

Increased expression (420):
RGS2 S100A4 POLD4 HBA1 TMEM40 CAPN1 STXBP1 GLRX DENND2D SLC27A3 CDPF1 ADGRE5 SERPINE1 FHL2 DUSP4 GPR87 NT5E MUC1 CEMIP2 EPHA2 MINDY1 CCDC92 ECM1 IER5 SQOR
RAP1GAP UBE2L6 DDB2 LRP10 ST6GALNAC2 ATOSB MKNK1 CSNK1E ISG15 MVP IL4R CRELD2 MICALL1 FAT1 ARHGEF2 PTGS2 PLA2G15 EBLN2 HMOX1 GDPD3 INPP1 STX4 FDFT1 CAMK2N1 OGDH
SMTN SLC2A6 TRIB1 ADRB2 TNFRSF6B PTPN1 LYPD3 AMMECR1 SYNPO2 IGHMBP2 CALCOCO1 SLC25A4 IRF7 OXSR1 NSD1 ABLIM3 ZNRF2 DAPP1 MAPK13 PLXNB2 DUSP6 IL1B GRB7 INAVA TUFT1
GDI1 ABCB6 KAT2B CRELD1 OSBPL2 DHRS1 SDC4 UBQLN2 SPAG7 MMP15 WDR13 MAST2 CAMTA2 HECTD4 ABCC10 LTB KDM6B RIGI CDIP1 PHLDA3 NALF2 ECH1 RAB21 WDR26 PRAF2
SH2B2 TMCC1 KRT23 TCIRG1 IRF9 TNIP1 EDEM1 PGAP6 SHC1 RMC1 KCNH2 WNT7A TNS4 TMEM35A RUBCN ABCA7 PBXIP1 NINL DNAJB2 IFI6 PODNL1 TRIM62 EHD1 CLDN7 TSTD1
RBM41 IGF2R XPC USP15 STK10 N4BP3 POU2F1 GAREM1 H2BC21 HMCES YPEL5 SERTAD3 GPRASP1 PYGB DNASE1L1 TMEM265 TEAD3 SGCA KCND1 AVPI1 FIG4 DUSP5 PPARG NACAD NCF1
STON1 WDTC1 FLNC LPAR3 FUT1 TPST2 PYCARD RAP1GAP2 INPP5D DFFA CRABP2 KLK1 EIF4G3 LRCH3 PGPEP1 SEC62 ORAI3 PLEKHA6 MGLL CIAO3 DAAM2 NUCB2 SQLE CSRNP2 ITIH5
ANGPTL2 PPP2R5B CDC34 SSBP2 SIL1 GDF3 PAF1 ADAP2 CLCA2 S100A14 KCNJ2 ST3GAL1 PSG2 FAM50A DES SLC6A8 MTSS1 SEMA4C INA GPKOW HBB MC4R GNAZ ULK1 PLEKHO2
PTGS1 FGFR4 TMEM41B GALE GSDMB ITFG1 MPST PIP5K1C DGKA LAMA5 TRIOBP RAPGEF2 PNOC STX6 LDOC1 NIT1 GNL1 SLC39A2 ANXA8L1 BDKRB2 ADAMTSL4 CAV1 KCNJ15 P2RX1 PLXNB3
DEPDC5 TENT4A ZGPAT ARID3B FBLN2 TRIM33 BSDC1 HIF1AN KLF11 LOC114841035 BAX SERPINB7 RAB4B KCNMB1 WFS1 ISG20 RTL8C VNN2 RIN1 PLIN2 NRIP1 ESRP2 ATG2A ARSA GFOD1
ATP11B ACADVL NOTCH1 CES3 SKIC2 SLC24A3 RNF122 RBM38 KLHL18 COL11A1 FOSL1 SEPTIN5 CYB5R3 SREBF2 NAV2 COX7A1 TGFBR3 IL22RA1 MAP3K9 SRPK3 HLA-DOB ARHGEF5 DNAH2 MOGS RBM6
APOL1 ABCA12 HMGA2 SLC8A2 HBZ ARHGEF4 GMPR RTN2 FILIP1L ELMO3 MX1 MYCL ALOXE3 VCL KEL PSG6 SCGB2A2 HSD17B14 PDGFD CTSK PLK3 COL17A1 APOD PLEKHM2 ITGA5
JUP PNPLA3 G0S2 NPDC1 GAL3ST1 CPTP OASL AMOTL2 LRRK1 ZNF750 DNAJB5 GNB3 PLCL1 RTL8A TAF5L ANGPTL4 CLIC3 ABCA5 BTG1 HECTD3 HSPB3 LY6G6C ART4 AREG PHF21A
SMAD3 PHF20L1 TUT7 SLCO3A1 PDZK1IP1 MACF1 GOLGA4 GRN TIMP2 PI4K2A GNGT2 IPPK COL4A6 SCAF4 GTPBP2 CETN1 ADAM21 CST5 MTMR11 CHRNG DKK3 SLC10A3 SCGB1D2 ATP6V0D1 RHCE
AGPAT4 XRCC2 JCAD ITPKC RASL12 MACO1 VPS35L MMP24OS ELMO2 CBFA2T2 RNF123 CHD8 RFNG UBE2H ROGDI PANK4 KANK1 TMEM53 SPRED2 GJB5 ARID3A FBXW7 SESN1 COL7A1 H2AC19
RASL11B OR10H3 WDR7 GAS6 CLASP1 STK38 SLC16A6 CES2 ELL PORCN CXCL11 RABGEF1 ERBB4 MAVS SMUG1 WFDC1 NFKBIE NME3 ADIRF MICAL1 SIRT2 CD248 RHAG B3GNT3 EFEMP2
OR2C1 CCNG2 PEG10 OXCT2 TMEM212 NBEAL2 FAH ADAMTS6 CPLANE2 EFS NRBP1 DENND2A KIF13A UPK1A NT5DC3 DBN1 MICAL3 KIAA1614 PLEKHG3 POLH

Decreased expression (505):
MCM3, STMN1, HADH, HOXA5, DCK, POLE2, FABP5, PPP2R3C, HSPA8, MTHFD2, INTS3, RFC2, THAP11, SMNDC1, NUP85, CDK4, LBR, CDC45, MRPS7, ITGAE, RPA3, CCNB2, SLC35B1, EZH2, EBNA1BP2,
UBR7, IARS2, HDAC2, GOLT1B, DDIT4, CIRBP, PSMG1, PCNA, TIPIN, PARP1, OXCT1, HSD17B10, CD320, TIMM9, ZDHHC6, KIF20A, GLOD4, CHEK1, TSPAN3, SNX6, TMCO1, CREG1, MCM10, ZNF274, EAPP,
TMX1, CDCA4, PPID, ANXA2, MAD2L1, NUBPL, RBM14-RBM4, PDSS1, CTR9, NMD3, CLPX, ECD, TRDMT1, XPNPEP1, PHB1, SLC27A5, MRPL3, HSPD1, LDHD, OXA1L, DNTTIP2, CAPRIN1, SRSF3, GINS2, GUF1,
SLC38A6, SRSF2, ATF5, CDC123, APEX1, IQGAP2, PALS1, CDK7, MSN, CD81, NAT10, ENOPH1, TMEM109, RTRAF, CENPN, MCM5, PSMC4, GDI2, GNPDA1, NIP7, DBR1, HSPA14, MCM6, ARFIP2, UFM1,
PRMT5, RPP30, MCM7, ASF1A, MTHFD1, MRPL58, UTP18, C1QBP, ATP5F1C, YME1L1, HSD17B11, PTGES3, SHOC2, VRK1, APPL1, SHQ1, SLIRP, AHSA1, HSP90AB1, CDC23, SDHD, ATP5F1A, PSMC1, BPNT2, ELAVL1,
DEK, ABCE1, TRIM28, TUBA1B, NPM1, SSR1, PSME1, TCTA, SNRPB, XPO1, PRPS2, ERO1A, PPIP5K2, TARBP1, RPP40, NDC1, PRMT3, NT5DC2, GABPA, DERA, CCT3, SLC25A46, ERH, CETN3, SLC5A6,
ASDURF, ARB2A, COMMD9, BIRC5, PSMB8, KARS1, TUBA1C, CHAF1B, ATP5F1B, ARHGAP15, NOP56, CCT7, CCNA2, HMGB1, HAUS4, SDHB, CYCS, IFT46, MAT2B, ALDH18A1, RSAD1, TOMM6, SDHAF3, PGAM4, NNT,
GTF2A2, CDKN1B, PGK1, LRRC59, RUVBL1, COPS5, SPCS1, TMED2, EIF4A3, TAF7, MNAT1, SMC1A, B4GAT1, NEK4, TM9SF2, TDP1, CLNS1A, PSMA3, BZW2, CAMKMT, RIOK2, LDHA, DDX39A, BATF3, ANAPC15,
ECHDC1, PARP2, KDM3A, RBM23, CDC6, EPRS1, FKBP3, HNRNPA2B1, KANSL1, PEX12, THAP12, DHX29, IPO5, LACTB2, PPP1R8, USP1, RUVBL2, CCT4, CCNB1IP1, HMGB2, PCDHB16, PSPH, POLR2G, PGRMC1, POLA1,
STAC, MTIF2, AIMP1, DDX46, EMC8, GMFB, APIP, POLE3, CHRNA5, CD58, SNAPC1, FEN1, FASTKD3, XPOT, RFC4, GCA, CHPT1, SNRPE, SRPRB, MTMR2, TP53, ALG9, CDK2, PRPF18, ZNHIT3,
GCSH, DDX1, NUS1, MRPL46, HNRNPF, UQCRFS1, FARS2, NOLC1, DSN1, TAF9B, SNX17, MRPS22, NKAPD1, TMED10, SSBP1, RFC3, DLAT, CKLF-CMTM1, EXOSC8, CDKN3, GNAQ, TMPO, PRMT1, ARPC1A, HOXC6,
TBC1D10C, NXT2, SUMF2, ESD, ZNF184, PAXIP1, GEMIN2, CENPX, ODAM, RPIA, RRM1, RNPS1, DPH2, MCMBP, PSMB3, IFRD2, TRAM1, MIS12, CANX, RGS4, HOXA7, HNRNPR, SERP1, HSPE1, DDX28,
GPN3, HEATR1, HACD3, ASTE1, RESF1, MARCHF7, PTDSS1, EPCIP, TMX2, BCS1L, GADD45B, NCOA4, DNAAF2, SELENOF, NUP205, CIAPIN1, GINS3, PRPF4, NHERF1, SLC25A3, ACP6, SRSF7, POLA2, KIF15, IPO4,
BCLAF1, SEC23A, TACC3, PSMA6, EXOC5, PYCR1, TUBA1A, LSM6, INTS12, DLGAP5, PARL, BMPR1A, SPDL1, CPNE3, RNASE7, METTL17, RBM28, DUT, MBIP, MATR3, ECHS1, CCT6A, NAE1, ADPRM, UCK2,
SUPT16H, DRC9, NEDD8, SLC25A40, ADNP, FBL, TBP, SNRPD2, CALM2, TMEM38B, ADH5, SRSF9, LIAS, POT1, XRCC5, STX10, TSEN2, DONSON, MYZAP, AP1AR, NSUN3, PSME2, SGCB, MBNL1, ANAPC1,
TMSB10, CSTF3, TMEM33, SRSF10, UNC119B, FER, AP2M1, HAX1, BUD23, HOXA4, TTC19, SEPHS1, ADSL, SKIC8, NUP160, SERPINH1, CNIH1, PSMA4, HACD2, NUDT21, FAM216A, OLR1, RMDN1, LANCL2, MKRN2,
LYSET, AIMP2, NABP2, ATP5MC1, MRFAP1L1, PDSS2, PALS2, CPVL, SUV39H1, NPM3, NHP2, USP39, COMMD10, DCTD, ANAPC5, RAN, NSMAF, HOXB7, PCCB, CASC3, UXT, COQ3, CEP55, PPIH, NLRP2B,
TEFM, GOLPH3, ZNF761, INTS14, NDFIP1, ALG8, NEK7, ZBTB25, WDR12, ITGB8, BRIX1, RPL26L1, WBP11, IMPDH2, SRSF8, SERBP1, SMAD2, TATDN2, ZNF22, POLR3K, TYW1, SEC23IP, FKBP5, AP5M1, RABEPK,
WDR74, PAQR3, SORBS3, YIF1A, TIMM13, ANP32B, DCP2, NPR2, GTF3C3, GART, NTM, GAP43, HSP90AA1, PIGH, TRA2B, NSA2, OGFRL1, FBXO5, POLR2I, TMEM126B, UBA2, ZWILCH, EIF5, TSPYL4, ALG5,
CHCHD2, MANEA, HNRNPM, DSG2, RNF14, AKR1B1, SNRPB2, NME1, LIN7C, YRDC, HARS1, DLGAP3, LYPLA1, TMEM208, ACTR6, SEC61A2, RBBP4, MTG1, RAI1, JTB, SLCO2B1, CFAP20, TMEM100, EXOSC4, UCHL5,
CBX3, PFKP, SGPL1, ZSCAN5A, MRTO4
